Gene set: Hesperidin_SNU-423
Species: Homo sapiens
Database: Harmonizome dataset Tahoe Therapeutics Tahoe 100M Perturbation Atlas
Description: Hesperidin perturbation in SNU-423 cell line (Tahoe Therapeutics)
Set type: drug perturbation
Association: gene-drug perturbation associations by differential expression of gene following drug perturbation
Measurement: gene expression by RNA-seq

Increased expression (100):
SOD2, HSP90AB1, SPAG9, FTH1, UGCG, ERO1A, CADM1, TSC22D2, FNDC3B, ZNF292, ITGB1, ATP13A3, HELZ, QKI, MYH9, HSP90AA1, NT5C2, FN1, ELL2, NPM1, RYBP, EPS8, EEF2, EEF1A1, ZFAND3,
GAPDH, POTEF, WTAP, PTPRJ, UBA6, CCNL1, USP9X, PICALM, EPB41L2, SPTBN1, PABPC1, HIF1A, MSN, YBX1, OGA, DYRK1A, TFG, PCBP2, LAMP2, HSPD1, CRY1, MATR3, DENND5A, ANXA2, IPO7,
GPBP1, NAMPT, TOP2A, MXI1, ICAM1, WAC, ACSL3, KDM6A, BIRC3, FXR1, UBC, USP12, ZNF207, NCKAP1, CNNM2, GLS2, CHD1, RNF145, SRGN, RAB1A, UVRAG, WDR43, GNA13, ADAM17, TBC1D12,
G3BP1, ABTB2, FHIP1A, MARCHF6, DSTN, PTBP3, HIVEP2, ABI1, RPLP0, UBE2H, CKAP5, AKAP13, SMG1, CTNNB1, NUP58, NEK7, PSMD14, MAP3K2, NAV2, ANLN, SNX9, HILPDA, RLF, YWHAZ, PDIA3

Decreased expression (100):
- VIM (vimentin)
- TMSB10 (thymosin beta 10)
- HLA-B (major histocompatibility complex, class I, B)
- MT2A (metallothionein 2A)
- GLIS3 (GLIS family zinc finger 3)
- KCNMA1 (potassium calcium-activated channel subfamily M alpha 1)
- ZMYND8 (zinc finger MYND-type containing 8)
- NDRG1 (N-myc downstream regulated 1)
- FRMD4A (FERM domain containing 4A)
- AKAP12 (A-kinase anchoring protein 12)
- GBE1 (1,4-alpha-glucan branching enzyme 1)
- IGFBP3 (insulin like growth factor binding protein 3)
- TANC2 (tetratricopeptide repeat, ankyrin repeat and coiled-coil containing 2)
- AGAP1 (ArfGAP with GTPase domain, ankyrin repeat and PH domain 1)
- HMGA2 (high mobility group AT-hook 2)
- TPT1 (tumor protein, translationally-controlled 1)
- CD44 (CD44 molecule (IN blood group))
- IFI16 (interferon gamma inducible protein 16)
- BICC1 (BicC family RNA binding protein 1)
- IQCJ-SCHIP1 (IQCJ-SCHIP1 readthrough)
- MARCKS (myristoylated alanine rich protein kinase C substrate)
- ATXN1 (ataxin 1)
- EGR1 (early growth response 1)
- FTL (ferritin light chain)
- BASP1 (brain abundant membrane attached signal protein 1)
- MAGI2 (membrane associated guanylate kinase, WW and PDZ domain containing 2)
- RPS3 (ribosomal protein S3)
- ENO2 (enolase 2)
- EGFR (epidermal growth factor receptor)
- RAI14 (retinoic acid induced 14)
- ATRX (ATRX chromatin remodeler)
- IFI6 (interferon alpha inducible protein 6)
- RPS19 (ribosomal protein S19)
- RPL37A (ribosomal protein L37a)
- ABCA1 (ATP binding cassette subfamily A member 1)
- EXT1 (exostosin glycosyltransferase 1)
- RPL35A (ribosomal protein L35a)
- IFITM3 (interferon induced transmembrane protein 3)
- RPLP2 (ribosomal protein lateral stalk subunit P2)
- GRIN2A (glutamate ionotropic receptor NMDA type subunit 2A)
- RPL36 (ribosomal protein L36)
- IMMP2L (inner mitochondrial membrane peptidase subunit 2)
- RPL9 (ribosomal protein L9)
- DIAPH2 (diaphanous related formin 2)
- ZCCHC7 (zinc finger CCHC-type containing 7)
- ZBTB38 (zinc finger and BTB domain containing 38)
- RNF213 (ring finger protein 213)
- NAV1 (neuron navigator 1)
- RPS12 (ribosomal protein S12)
- RPL36A (ribosomal protein L36a)
- PRELID2 (PRELI domain containing 2)
- HLA-A (major histocompatibility complex, class I, A)
- COL1A1 (collagen type I alpha 1 chain)
- RPL19 (ribosomal protein L19)
- ZBTB20 (zinc finger and BTB domain containing 20)
- TNS3 (tensin 3)
- PTPRF (protein tyrosine phosphatase receptor type F)
- AFF3 (ALF transcription elongation factor 3)
- ERGIC1 (endoplasmic reticulum-golgi intermediate compartment 1)
- SLC38A2 (solute carrier family 38 member 2)
- SUPT3H (SPT3 homolog, SAGA and STAGA complex component)
- RPS21 (ribosomal protein S21)
- GOLGB1 (golgin B1)
- TGFBI (transforming growth factor beta induced)
- CLMP (CXADR like cell adhesion molecule)
- DST (dystonin)
- VEGFA (vascular endothelial growth factor A)
- TOX2 (TOX high mobility group box family member 2)
- RPL38 (ribosomal protein L38)
- RPL26 (ribosomal protein L26)
- IFIT3 (interferon induced protein with tetratricopeptide repeats 3)
- SP100 (SP100 nuclear body protein)
- BTG1 (BTG anti-proliferation factor 1)
- OSMR (oncostatin M receptor)
- ANKIB1 (ankyrin repeat and IBR domain containing 1)
- RPS13 (ribosomal protein S13)
- IFITM1 (interferon induced transmembrane protein 1)
- CASK (calcium/calmodulin dependent serine protein kinase)
- FBXL7 (F-box and leucine rich repeat protein 7)
- PLOD2 (procollagen-lysine,2-oxoglutarate 5-dioxygenase 2)
- MACF1 (microtubule actin crosslinking factor 1)
- GPC6 (glypican 6)
- AKAP9 (A-kinase anchoring protein 9)
- RRBP1 (ribosome binding protein 1)
- HDAC8 (histone deacetylase 8)
- MYO9A (myosin IXA)
- LDHA (lactate dehydrogenase A)
- PAPPA (pappalysin 1)
- RPL35 (ribosomal protein L35)
- MAML2 (mastermind like transcriptional coactivator 2)
- EFNA5 (ephrin A5)
- CEP112 (centrosomal protein 112)
- DPYD (dihydropyrimidine dehydrogenase)
- RPL31 (ribosomal protein L31)
- PTPRK (protein tyrosine phosphatase receptor type K)
- ASH1L (ASH1 like histone lysine methyltransferase)
- UBE2E2 (ubiquitin conjugating enzyme E2 E2)
- TMEM132D (transmembrane protein 132D)
- KLF6 (KLF transcription factor 6)
- SERPINE1 (serpin family E member 1)
